LJP006 A375 24H-CGP-60474-1.11
Homo sapiens, Enrichr library LINCS L1000 Chem Pert

Set type: genes differentially expressed after treatment with a drug or compound
Resource: https://clue.io/

Up-regulated or higher (156):
ACKR3, ADA2, ADAMDEC1, ADH1B, ADIPOQ, ADIRF, AKAP8L, AKR1C1, AKR1C2, ALDH2, AOX1, APLP2, AQP1, ATF3, BTG2, C3, C7, CADM1, CCL19, CCL4, CCL5, CCL8, CCN1, CCN2, CD177,
CD2, CD52, CFD, CFH, CILP, CLU, COLEC12, CPE, CTSO, CTSZ, CXCL10, CXCL9, CXCR4, CYLD, DYNC1I1, EGFL6, EGR1, EGR3, EIF5A, EPAS1, EPHX1, ESR1, F3, FBLN1, FGFR3,
FHL1, FMO2, FOLR1, FOS, FOSB, FOXF1, FRZB, G0S2, GADD45B, GALNT12, GHR, GP2, GPM6A, GPX3, GULP1, GUSBP3, HBB, HLA-DPA1, HLA-DPB1, HLA-DQA1, HLA-DQB1, ID1, IDO1, IFITM1, IGF1,
IL1R1, IL7R, ISYNA1, JUN, JUNB, KCNJ2, KLF2, LAMP3, LAMP5, LGALS2, LRRC17, LTB, LTBP1, LYN, MAN1A1, MDFIC, MMP9, MT1E, MT1F, MT1M, NMU, NR2F1, NR4A1, NR4A2, NTS,
NUCB1, NUPR1, OPTN, OXCT1, P4HTM, PDE2A, PECAM1, PGGHG, PLA2G2A, PLIN1, PLPPR4, PLVAP, POLR2E, PRKAR2B, PTGS1, PTP4A2, PTPRC, RAB2A, RARRES2, RBP1, RBP4, RETREG1, RGS1, RGS5, SAT1,
SCG2, SERPINF1, SERPING1, SFRP4, SLC1A3, SLC35A3, SLC37A4, SLCO3A1, SLPI, SOX17, SPARCL1, STC1, SULF1, SYT1, TCF4, TFDP2, TMOD1, TMT1A, TPD52, TRD, TRH, TRIM36, TSPAN7, TTC39A, TWIST1,
UBXN4, UCP2, VWF, WASF3, WIF1, ZFP36

Down-regulated or lower (64):
- ASXL2 (ASXL transcriptional regulator 2)
- ATP1B1 (ATPase Na+/K+ transporting subunit beta 1)
- CANT1 (calcium activated nucleotidase 1)
- CCNA2 (cyclin A2)
- CDC25A (cell division cycle 25A)
- CDK7 (cyclin dependent kinase 7)
- CLTA (clathrin light chain A)
- CYP1B1 (cytochrome P450 family 1 subfamily B member 1)
- DNAJA1 (DnaJ heat shock protein family (Hsp40) member A1)
- DNTTIP2 (deoxynucleotidyltransferase terminal interacting protein 2)
- DUSP6 (dual specificity phosphatase 6)
- FBL (fibrillarin rRNA 2'-O-methyltransferase)
- FCGBP (Fc gamma binding protein)
- FOSL1 (FOS like 1, AP-1 transcription factor subunit)
- GABRP (gamma-aminobutyric acid type A receptor subunit pi)
- GRWD1 (glutamate rich WD repeat containing 1)
- HPGD (15-hydroxyprostaglandin dehydrogenase)
- HSPA8 (heat shock protein family A (Hsp70) member 8)
- IFI16 (interferon gamma inducible protein 16)
- IRS2 (insulin receptor substrate 2)
- JMJD6 (jumonji domain containing 6, arginine demethylase and lysine hydroxylase)
- KDM3A (lysine demethylase 3A)
- KEAP1 (kelch like ECH associated protein 1)
- KIF14 (kinesin family member 14)
- KLHL9 (kelch like family member 9)
- KPNA2 (karyopherin subunit alpha 2)
- KRT7 (keratin 7)
- LDLR (low density lipoprotein receptor)
- MAPK6 (mitogen-activated protein kinase 6)
- MELK (maternal embryonic leucine zipper kinase)
- MPRIP (myosin phosphatase Rho interacting protein)
- NES (nestin)
- NET1 (neuroepithelial cell transforming 1)
- NOC3L (NOC3 like DNA replication regulator)
- NOL11 (nucleolar protein 11)
- NRIP1 (nuclear receptor interacting protein 1)
- NUP62 (nucleoporin 62)
- NUSAP1 (nucleolar and spindle associated protein 1)
- PCNA (proliferating cell nuclear antigen)
- PLAT (plasminogen activator, tissue type)
- PLIN2 (perilipin 2)
- PPFIBP2 (PPFIB scaffold protein 2)
- PUM3 (pumilio RNA binding family member 3)
- RASA1 (RAS p21 protein activator 1)
- RNPS1 (RNA binding protein with serine rich domain 1)
- RPL36AL (ribosomal protein L36a like)
- RRAGA (Ras related GTP binding A)
- RRM2 (ribonucleotide reductase regulatory subunit M2)
- SETD5 (SET domain containing 5)
- SPRY2 (sprouty RTK signaling antagonist 2)
- SUV39H1 (SUV39H1 histone lysine methyltransferase)
- TBC1D4 (TBC1 domain family member 4)
- TCN1 (transcobalamin 1)
- TIPARP (TCDD inducible poly(ADP-ribose) polymerase)
- TLE1 (TLE family member 1, transcriptional corepressor)
- TOMM70 (translocase of outer mitochondrial membrane 70)
- TRAPPC3 (trafficking protein particle complex subunit 3)
- TUBB3 (tubulin beta 3 class III)
- TUBB4B (tubulin beta 4B class IVb)
- UAP1 (UDP-N-acetylglucosamine pyrophosphorylase 1)
- USP1 (ubiquitin specific peptidase 1)
- UTP3 (UTP3 small subunit processome component)
- VCAN (versican)
- VGLL4 (vestigial like family member 4)
